MAP3K7 KD human GSE52452 sample 1810
Homo sapiens, Enrichr library Gene Perturbations from GEO

Study: GSE52452
Set type: genes differentially expressed after knockdown, knockout, mutation or overexpression of the named gene
Resource: http://www.ncbi.nlm.nih.gov/geo/

Up-regulated or higher (288):
ABITRAM, ADAM12, ADAMTS15, AGPAT5, AHNAK2, AIDA, AMTN, ANAPC1, ANKRD36B, ANKRD36C, ANOS1, ANTXR1, ANTXR2, APLP2, APP, ARRDC3, ATP10D, ATP1B3, BACE1, BCAM, BEND6, BNIP3L, BRIP1, C5, CA12,
CACNG4, CALD1, CAPN2, CASTOR2, CCDC3, CCN1, CCNG1, CD59, CDH3, CDH6, CENPH, CENPU, CENPW, CEP152, CEP170, CEP97, CHRM3, CLCA2, CLNS1A, CNTN1, CSGALNACT2, CSRP1, CYBRD1, CYP27C1, DEGS1,
DHRS3, DIAPH2-AS1, DIAPH3, DIPK1A, DLEU2, DPYSL2, DUSP7, DYNLT3, EGFR, EGR1, ELK3, EMP2, EPB41L2, ESCO2, ESD, ETV4, EVA1C, EXT1, EYA1, FADS2, FAM8A1, FAP, FBXO21, FBXO5, FERMT1,
FJX1, FLJ37201, FLJ45825, FNDC3A, FOS, FOSB, FOXN3, FOXP2, FRMD6, FST, GABARAP, GABRQ, GALNT7, GASK1B, GJB7, GLI3, GOLIM4, GPAT3, GPR63, GPR85, GPX8, GSDME, H1-3, H19, H2AC15,
H2BC3, HEG1, HERC3, HGSNAT, HOXD10, HPRT1, IGF1R, IGFBP7, IGFL1, IKBIP, IL18, IRS1, ITGA2, ITGA6, ITGB5, JAG2, JAZF1, KCNJ15, KCNK2, KCTD14, KCTD16, KDELR3, KIF18A, KMT2E, KNL1,
KNTC1, KREMEN1, KRR1, KRT6A, KRT6B, LHFPL6, LOC100996333, LOC441233, LOC653653, LOC728323, LRP12, LRRC8C, LRRCC1, MALL, MANEA, MAP1LC3B2, MARVELD1, MASTL, MATN2, MDK, MEA1, MFAP3, MFGE8, MIR181B1, MIR21,
MIS18BP1, MLEC, MLF2, MMP13, MMP2, MOB4, MOV10, MPDZ, MPHOSPH9, MRE11, MRPL36, MT1DP, MT1E, MT1F, MT1G, MT1HL1, MT1X, MT2A, MT4, MYBL1, N4BP2, NAV2, NEMP1, NEMP2, NEO1,
NFIB, NPAT, NRARP, NRG1, NT5E, NUAK1, NUAK2, NUCB2, NUDT21, NXPE3, OIP5, PALM, PAPSS2, PCDHB11, PCDHB5, PCYOX1, PDPN, PGAP1, PHTF2, PID1, PLEK2, PLK4, PM20D2, PMEPA1, POGLUT2,
PPP2R2C, PPP4R4, PRELID2, PRIM1, PROC, PSIP1, PTHLH, PTPRK, PXK, RAD51AP1, RAF1, RAP2A, RAPGEF5, RASA4, RASD2, RAVER2, RPS6KB1, RRAS, SACS, SCARA3, SCARNA17, SCARNA9, SCARNA9L, SCD5, SELENON,
SERPINE2, SERTAD4, SLAIN2, SLC16A1, SLC1A3, SLC25A22, SLC26A2, SLC29A1, SLC2A12, SLC35B1, SLC35D1, SLC35F2, SLC36A4, SLC39A10, SLC7A8, SLC9A9, SMARCD1, SNAPC1, SNORD116-14, SNORD116-19, SNORD116-21, SOAT1, STK32A, STRADB, SULF2,
SULT1E1, SURF4, TBC1D15, TBL1XR1, TCP11L2, TENM2, TFDP2, TGFB1, TGFB1I1, TGFBR1, TGFBR2, TMCO1, TMEM237, TMEM267, TMEM38B, TMEM45A, TMEM65, TMEM87B, TNNT3, TRAF5, UPK3BL1, USP12, UTRN, VAMP4, VANGL1,
ZDHHC16, ZDHHC17, ZDHHC2, ZNF180, ZNF204P, ZNF260, ZNF286A, ZNF41, ZNF585B, ZNF704, ZNF717, ZNF726, ZNF738

Down-regulated or lower (311):
C1orf116, IRF1, SAMD12, ARHGAP20, NANS, PRSS22, CEACAM5, CEACAM6, GLRX, VGLL1, MB, OAS1, SLC40A1, LY6D, ACE2, APOL1, CHAC1, PIK3C2B, FLG, MIR29C, AOC2, FHIP1A, TGFBR3, ACOX3, HBEGF,
NFKBIA, DIO2, ACOXL, SH3TC2, DUSP10, SLC22A5, ACOX1, SLC5A7, HPGD, CLEC12A, BCL3, INSIG1, PRR15, CRYBG2, MPP7, CARD19, ELF3, CPEB4, TMPRSS2, HKDC1, GSTA4, PEX19, ANKRD19P, SNORD59B, REN,
BCAS1, PLA2G2A, THUMPD3-AS1, ERP27, MXD1, TBL1X, TRIP4, LINC01559, INHBA, RASSF5, SULT1B1, PTGER4, B3GALT5, CTSS, PSCA, TCIM, UNC5B, GBP4, SCNN1G, SERPINB1, FREM1, PAN2, TOX3, SYT16, PRKCB,
PPP2R1B, SQSTM1, GSTA2, PPL, PPFIBP2, SPTSSB, BCL6, STC2, FZD4, SGK1, MUC1, ZNF552, SMG8, MINDY1, CCDC146, ALDH3B2, MCCC1, GCA, MYPN, CYP3A5, CGN, LGALS9C, PFKFB2, FBXO32, TMEM45B,
MTUS1, GDPD3, MUC20, SLC9A4, GBA2, MSMO1, GCLC, SLC29A3, LINC02901, LOC100287869, BAMBI, CYP2C18, EHD4, RAB11FIP1, ICA1, PPT2, SLC9A2, ERI1, CCDC169, FBXW10, ACADSB, RWDD2A, EPHA2, TBC1D9, GDF15,
CYP3A7, CXCL8, ACSS2, QTMAN, IL1RN, ST3GAL1, LIPK, PLA2R1, CYP4Z2P, CHKA, CMYA5, TBC1D30, LPCAT4, PM20D1, NFE2L3, ACER2, SYTL2, SCD, GOLGA7B, GTF2B, CYP3A4, PRICKLE1, CDKL5, TJP2, APOL4,
GSTA1, SYTL5, PTX3, BPGM, RALGAPA2, ACSF2, GRHL3, GBP2, FER1L4, ACAA1, P3H2, CYRIA, DENND2C, TSPAN5, LOC645188, TRPV6, PIK3R3, SLC9A7, OVOL1, CHN2, CCDC69, SASH1, PDE7B, OTUD7B, SPRR3,
GPLD1, ATOSA, FMO9P, BIRC3, EDN1, CDH26, KCND2, FUT3, TNFAIP2, LLGL2, VTRNA1-3, RAB27B, PRR15L, ZNF165, CD96, TNFAIP3, PLAC8, HCAR3, S100A12, VILL, GSDMB, MAOA, ITPR1, IFITM10, C1orf210,
MOB3C, APOL2, GRHL1, MIR519B, ESRP2, HID1, TRIB2, RAB11FIP4, SLC8B1, ARHGAP42, MIR28, SORD, ARRB1, CEMIP2, STS, PPP1R12B, ALAS1, ETV3, MYLIP, ANKRD22, SPRR1A, OVGP1, GALM, DPP3, FRY,
RNASEL, SEMA7A, KLRC4-KLRK1, CYP4F3, RHPN2, ACSL1, ANKRD52, SPTLC3, OCR1, ALDH3B1, PADI1, SNORD37, DUSP4, TSPAN2, ACSM6, HMOX1, PRR32, GNE, LGALS3, PKIB, ALDH1A1, CITED2, SCEL, RAB3B, DOCK8,
TDO2, MAP3K7, SLC14A1, IL1R1, VTRNA1-1, ATP2B4, PNPLA2, DAPK1, ZMAT3, XDH, TPK1, MGAT4A, BMP3, LXN, SPINK1, TRIM22, SLC26A9, GALNT4, SLC37A2, GLCCI1, PLCE1, KCNK5, ASNS, SLC17A5, CEACAM7,
IGSF5, AIM2, PPP1R3B, SCNN1B, H2BC12, SH2D1B, NFKBIZ, SPRR1B, FGD3, INSR, NCEH1, CYP4F12, LCN2, LSS, BHLHE41, TFF1, TDG, SLAMF7, H4C8, MICAL2, SORBS2, NRXN3, KRT80, GK, CLCA4,
SREBF1, CYSTM1, PELI2, PPM1L, RASSF2, CNTN3, RNF152, B4GALT4, TRIM31, PLA2G2F, ABCG2
